Organism: Homo sapiens
Source: Harmonizome dataset LINCS L1000 CMAP Signatures of Differentially Expressed Genes for Small Molecules
Set type: small molecule perturbation
Association: gene-small molecule associations by differential expression of gene following small molecule perturbation
Measurement: gene expression by L1000 assay

Increased expression (75):
1060P11.3 AAMDC ABAT ABCG1 ACSL3 ALDOC ARHGEF18 ATG2A BBLN BBOX1 CDKN1C CERK CHI3L1 DGKZ DHRS2 DNAJB1 EFNB2 FAM117A FAM89B FGFR3 FKBP1A FOLR1 GADD45B GALNT2 GATA3
GNA11 GNAI2 GRAMD4 HLA-DQA1 HLA-DQB1 HPCAL1 IGFBP5 KCTD5 MAOB MCOLN1 MXI1 NDUFV1 NEAT1 NEU1 NHERF1 NMU NOSIP NOTCH1 NR4A2 OLFM4 PCK1 PDCD6 PDGFRA PLA2G15 POLR2J
POR PRAF2 PRSS2 RAD9A RAP1GAP RARRES1 REG1A REG3A SCPEP1 SIGIRR SLC1A1 SLC23A2 SRD5A1 SRGN STX1A TBPL1 TFF3 TIMP3 TKTL1 TMCO1 TRAM2 XYLT1 ZCCHC24 ZNF331 ZSWIM8

Decreased expression (102):
- HNRNPH1 (heterogeneous nuclear ribonucleoprotein H1)
- PDGFC (platelet derived growth factor C)
- SPR (sepiapterin reductase)
- ATF5 (activating transcription factor 5)
- RGS5 (regulator of G protein signaling 5)
- DHRS7 (dehydrogenase/reductase 7)
- ANXA1 (annexin A1)
- ALCAM (activated leukocyte cell adhesion molecule)
- EIF5A (eukaryotic translation initiation factor 5A)
- TNFAIP6 (TNF alpha induced protein 6)
- DRAM1 (DNA damage regulated autophagy modulator 1)
- MET (MET proto-oncogene, receptor tyrosine kinase)
- WSB2 (WD repeat and SOCS box containing 2)
- SPRY2 (sprouty RTK signaling antagonist 2)
- TUBB6 (tubulin beta 6 class V)
- IFIT3 (interferon induced protein with tetratricopeptide repeats 3)
- KRT5 (keratin 5)
- TRIB3 (tribbles pseudokinase 3)
- NMI (N-myc and STAT interactor)
- PAX8 (paired box 8)
- TBC1D9 (TBC1 domain family member 9)
- C2CD5 (C2 calcium dependent domain containing 5)
- NREP (neuronal regeneration related protein)
- FAS (Fas cell surface death receptor)
- CADM1 (cell adhesion molecule 1)
- EMP3 (epithelial membrane protein 3 (MAM blood group))
- CCNG1 (cyclin G1)
- CD93 (CD93 molecule)
- TMEM47 (transmembrane protein 47)
- GBP1 (guanylate binding protein 1)
- CCNA2 (cyclin A2)
- TNIP1 (TNFAIP3 interacting protein 1)
- RAD54B (RAD54 homolog B)
- MFAP5 (microfibril associated protein 5)
- DDB2 (damage specific DNA binding protein 2)
- POLE2 (DNA polymerase epsilon 2, accessory subunit)
- TRIM22 (tripartite motif containing 22)
- MYC (MYC proto-oncogene, bHLH transcription factor)
- RPS11 (ribosomal protein S11)
- RCN1 (reticulocalbin 1)
- RPL38 (ribosomal protein L38)
- PAK6 (p21 (RAC1) activated kinase 6)
- YWHAE (tyrosine 3-monooxygenase/tryptophan 5-monooxygenase activation protein epsilon)
- ANXA3 (annexin A3)
- CEP15 (centrosomal protein 15)
- TLK1 (tousled like kinase 1)
- SFN (stratifin)
- NUP62 (nucleoporin 62)
- PDGFA (platelet derived growth factor subunit A)
- STEAP3 (STEAP3 metalloreductase)
- SLC35F2 (solute carrier family 35 member F2)
- PECAM1 (platelet and endothelial cell adhesion molecule 1)
- STAT6 (signal transducer and activator of transcription 6)
- TPM1 (tropomyosin 1)
- HOXB7 (homeobox B7)
- SUV39H1 (SUV39H1 histone lysine methyltransferase)
- NETO2 (neuropilin and tolloid like 2)
- SINHCAF (SIN3-HDAC complex associated factor)
- CTNNAL1 (catenin alpha like 1)
- MRPL19 (mitochondrial ribosomal protein L19)
- ERBB2 (erb-b2 receptor tyrosine kinase 2)
- CCND1 (cyclin D1)
- AGPAT5 (1-acylglycerol-3-phosphate O-acyltransferase 5)
- PLAGL1 (PLAG1 like zinc finger 1)
- WDR43 (WD repeat domain 43)
- DUSP6 (dual specificity phosphatase 6)
- SEL1L3 (SEL1L family member 3)
- WEE1 (WEE1 G2 checkpoint kinase)
- CXCL8 (C-X-C motif chemokine ligand 8)
- FAM216A (family with sequence similarity 216 member A)
- HMGA2 (high mobility group AT-hook 2)
- RPL27A (ribosomal protein L27a)
- ISG20 (interferon stimulated exonuclease gene 20)
- DST (dystonin)
- NBN (nibrin)
- LAMC1 (laminin subunit gamma 1)
- KEAP1 (kelch like ECH associated protein 1)
- RDX (radixin)
- HOXA10 (homeobox A10)
- PLK2 (polo like kinase 2)
- TLCD3A (TLC domain containing 3A)
- SENP6 (SUMO specific peptidase 6)
- GABPB1 (GA binding protein transcription factor subunit beta 1)
- HOXB6 (homeobox B6)
- SLC7A11 (solute carrier family 7 member 11)
- KRT14 (keratin 14)
- SLPI (secretory leukocyte peptidase inhibitor)
- TYMS (thymidylate synthetase)
- SLC39A8 (solute carrier family 39 member 8)
- ANK3 (ankyrin 3)
- ADGRG2 (adhesion G protein-coupled receptor G2)
- IPO5 (importin 5)
- RPL37A (ribosomal protein L37a)
- LAMB3 (laminin subunit beta 3)
- FOSL1 (FOS like 1, AP-1 transcription factor subunit)
- MTHFD2 (methylenetetrahydrofolate dehydrogenase (NADP+ dependent) 2, methenyltetrahydrofolate cyclohydrolase)
- BEX1 (brain expressed X-linked 1)
- SLC43A3 (solute carrier family 43 member 3)
- LAMC2 (laminin subunit gamma 2)
- PRPS2 (phosphoribosyl pyrophosphate synthetase 2)
- CA12 (carbonic anhydrase 12)
- MMP10 (matrix metallopeptidase 10)

Gene list: BRD-A19037878_trichostatin A_SNGM_6.0_h_10.0_um
